Organism: Homo sapiens
Source: Harmonizome dataset Tahoe Therapeutics Tahoe 100M Perturbation Atlas
Set type: drug perturbation
Association: gene-drug perturbation associations by differential expression of gene following drug perturbation
Measurement: gene expression by RNA-seq

Increased expression (100):
HSP90AA1, LDHA, RPL3, RPS4Y1, FTH1, DYNC1H1, FGB, EEF2, PPP3CA, VIM, HSP90AB1, APP, MCL1, HNRNPA2B1, RPL4, RPL13A, CANX, CXCL8, PABPC1, AHNAK, TPM4, FLNA, ACTN1, CYP1B1, HDGF,
RPL23, MYH9, HNRNPA1, PPP1R15A, RPL11, APLP2, MYL12B, EEF1G, RPL18A, CALR, SPTBN1, THBS1, CAVIN1, MYL12A, NQO1, TOP2A, PCBP2, GNAS, TPM3, RPS4X, RPL8, ENO1, YBX1, PLEC, HSP90B1,
RPL19, ANXA2, PRKDC, TUBB, COTL1, CSDE1, FLNB, HDLBP, HSPD1, TCP1, TXNRD1, PFKP, YWHAE, CXCL1, SUPT5H, EIF4H, RRM2, AKAP12, BASP1, ERRFI1, KRT18, RPL37, SYNCRIP, HYOU1, EIF3A,
CALU, HSPA8, UBASH3B, SLC39A14, RERE, LASP1, XRCC5, MACF1, PDIA6, ERBIN, BLTP2, TAGLN2, FAM168A, SERBP1, ERO1A, NOLC1, HNRNPH3, BIRC3, YWHAQ, MYOF, IGF1R, PRRC2A, AHNAK2, EZR, RBM8A

Decreased expression (100):
- PDE4D (phosphodiesterase 4D)
- RPS2 (ribosomal protein S2)
- MT2A (metallothionein 2A)
- GAPDH (glyceraldehyde-3-phosphate dehydrogenase)
- PTP4A1 (protein tyrosine phosphatase 4A1)
- PM20D1 (peptidase M20 domain containing 1)
- ARIH1 (ariadne RBR E3 ubiquitin protein ligase 1)
- GBE1 (1,4-alpha-glucan branching enzyme 1)
- TM4SF1 (transmembrane 4 L six family member 1)
- NFAT5 (nuclear factor of activated T cells 5)
- POTEF (POTE ankyrin domain family member F)
- HIVEP2 (HIVEP zinc finger 2)
- VPS13B (vacuolar protein sorting 13 homolog B)
- DOCK5 (dedicator of cytokinesis 5)
- USP34 (ubiquitin specific peptidase 34)
- PUM2 (pumilio RNA binding family member 2)
- TFPI2 (tissue factor pathway inhibitor 2)
- ZSWIM6 (zinc finger SWIM-type containing 6)
- CALM2 (calmodulin 2)
- NR4A2 (nuclear receptor subfamily 4 group A member 2)
- STC1 (stanniocalcin 1)
- DENND4A (DENN domain containing 4A)
- BNIP3L (BCL2 interacting protein 3 like)
- JMJD1C (jumonji domain containing 1C)
- UBR5 (ubiquitin protein ligase E3 component n-recognin 5)
- ZFAND3 (zinc finger AN1-type containing 3)
- RHEB (Ras homolog, mTORC1 binding)
- RTN4 (reticulon 4)
- IGF2 (insulin like growth factor 2)
- KTN1 (kinectin 1)
- NUMB (NUMB endocytic adaptor protein)
- MARK3 (microtubule affinity regulating kinase 3)
- RICTOR (RPTOR independent companion of MTOR complex 2)
- SMOC1 (SPARC related modular calcium binding 1)
- CLTC (clathrin heavy chain)
- PFDN2 (prefoldin subunit 2)
- WAC (WW domain containing adaptor with coiled-coil)
- SRPK1 (SRSF protein kinase 1)
- ZBTB20 (zinc finger and BTB domain containing 20)
- ITCH (itchy E3 ubiquitin protein ligase)
- ARID2 (AT-rich interaction domain 2)
- MIS18BP1 (MIS18 binding protein 1)
- PITPNC1 (phosphatidylinositol transfer protein cytoplasmic 1)
- MAPK8 (mitogen-activated protein kinase 8)
- FNDC3B (fibronectin type III domain containing 3B)
- ATXN1 (ataxin 1)
- GOLT1B (golgi transport 1B)
- MNAT1 (MNAT1 component of CDK activating kinase)
- IGFBP3 (insulin like growth factor binding protein 3)
- ARPP19 (cAMP regulated phosphoprotein 19)
- KANSL1L (KAT8 regulatory NSL complex subunit 1 like)
- GOLGB1 (golgin B1)
- ASH1L (ASH1 like histone lysine methyltransferase)
- KCMF1 (potassium channel modulatory factor 1)
- NRIP1 (nuclear receptor interacting protein 1)
- PARD3 (par-3 family cell polarity regulator)
- RASAL2 (RAS protein activator like 2)
- ATF4 (activating transcription factor 4)
- EXOC6B (exocyst complex component 6B)
- DSCAM (DS cell adhesion molecule)
- IER3 (immediate early response 3)
- KMT2C (lysine methyltransferase 2C)
- GOLGA4 (golgin A4)
- GPHN (gephyrin)
- EGFR (epidermal growth factor receptor)
- FAM13B (family with sequence similarity 13 member B)
- BPNT2 (3'(2'), 5'-bisphosphate nucleotidase 2)
- COXFA4L3 (cytochrome c oxidase associated subunit FA4L3)
- ARMH4 (armadillo like helical domain containing 4)
- HMGA1 (high mobility group AT-hook 1)
- ITGB1 (integrin subunit beta 1)
- NCKAP1 (NCK associated protein 1)
- NCOA1 (nuclear receptor coactivator 1)
- SENP6 (SUMO specific peptidase 6)
- SIPA1L1 (signal induced proliferation associated 1 like 1)
- PHIP (PHIP subunit of CUL4-Ring ligase complex)
- NUP98 (nucleoporin 98 and 96 precursor)
- EIF1 (eukaryotic translation initiation factor 1)
- ZEB1 (zinc finger E-box binding homeobox 1)
- TSC22D2 (TSC22 domain family member 2)
- GPBP1 (GC-rich promoter binding protein 1)
- RPS6 (ribosomal protein S6)
- TBC1D5 (TBC1 domain family member 5)
- IMMP2L (inner mitochondrial membrane peptidase subunit 2)
- NIPBL (NIPBL cohesin loading factor)
- ABI2 (abl interactor 2)
- CDK13 (cyclin dependent kinase 13)
- PACS1 (phosphofurin acidic cluster sorting protein 1)
- AGO3 (argonaute RISC catalytic component 3)
- VTI1A (vesicle transport through interaction with t-SNAREs 1A)
- LRCH3 (leucine rich repeats and calponin homology domain containing 3)
- KIF5B (kinesin family member 5B)
- YLPM1 (YLP motif containing 1)
- NBEAL1 (neurobeachin like 1)
- PSMA3 (proteasome 20S subunit alpha 3)
- PFN1 (profilin 1)
- NOP58 (NOP58 ribonucleoprotein)
- PAPOLA (poly(A) polymerase alpha)
- FBXL20 (F-box and leucine rich repeat protein 20)
- SRSF11 (serine and arginine rich splicing factor 11)

Gene list: Arbutin_NCI-H2030
Arbutin perturbation in NCI-H2030 cell line (Tahoe Therapeutics)
